Organism: Homo sapiens
Source: Enrichr library RNAseq Automatic GEO Signatures Human
Set type: genes differentially expressed between conditions of a GEO RNA-seq study

Up-regulated or higher (250):
IL2RG, SULF1, C1R, MOXD1, GREM1, DOCK8, SIDT1, FCGR2C, TAF9BP1, BTK, ITPA, TMEM176A, UCP2, SERPINF1, KCND3, SLC1A4, LRRC15, SIRPG, RUNX2, CCR7, CD3E, LRRC8D, LPXN, TRBC2, ARL4C,
LY9, IGHV1OR15-1, H2BC13, SEPTIN1, KLHL6, PYHIN1, ZBED2, LPAR5, CLNK, CHI3L1, KCNN4, CSF1R, CD74, WDFY4, MKI67, CTHRC1, TRBC1, DOCK10, IGHG2, IGDCC4, CILP2, H1-3, COL19A1, COL1A1, CD28,
FXYD5, SIT1, ITGB7, H2AC12, TMEM117, BLNK, GPR174, SEL1L3, IRF8, SH3PXD2B, PIK3IP1, USF2, SFRP2, INPP5D, PLTP, CD84, BLM, COL3A1, HCLS1, MMP14, CHST11, STEAP1, FBXO32, LTB, PIK3CG,
NUP210, XCR1, ZC3H12D, FPR3, COL1A2, MFAP2, SEMA4D, COL11A1, FMO1, RNASET2, MXRA5, COMP, APOBEC3C, BCL2, P2RX5, IKZF1, VOPP1, CYP1B1, RP11-705C15.2, IL2RA, SEPTIN6, GTF3A, EEIG1, SEC24D, H2AC11,
PDE1A, POTEG, TMEM132E, COL5A2, HLA-DOB, NEK6, SMAP2, TRAC, VAMP1, WIPF1, SIGLEC10, SFMBT2, DPF3, CARD11, TMEM119, TRAJ48, LEF1, CD27, TRAJ11, TRGV3, FAM78A, ADA2, CLEC2D, ATM, EPHB2,
MMP9, FUT8, CDCA7, SLAMF7, MMP2, CD37, RP11-393I2.2, COL5A1, ADAM28, AOAH, NETO1, RCSD1, MS4A1, THY1, ALPK2, SLC36A1, TLR10, TENM4, ABCD2, LGI2, CTSK, TMEM156, TRAF5, ABCB4, TRAJ20,
DOK5, BTLA, THBS2, P2RY10, TMEM176B, DEF6, CCR6, MARCHF1, SCIMP, MCM5, CD48, TNFSF8, TSPAN33, CCR4, BMF, ITK, TENM3, GZMK, BHLHE41, IL26, AC013444.1, CFB, CD72, SP140, MAP4K1,
SULF2, APOBEC3D, PCED1B, RNASE6, C5orf46, SASH3, TRPM2, FCMR, FCGR2B, SP140L, SLAMF6, KNTC1, CEMIP, COL6A3, TTF2, CTSB, TRAJ31, BCL11B, CLSTN3, COL10A1, FDCSP, CD86, CARMIL2, CD53, SUSD3,
CPOX, EAF2, P2RY8, TPP1, RP11-294C11.4, CTLA4, BTN2A2, IKZF3, CPNE7, TCN2, TDO2, LAPTM5, NLRC3, SNX29, GPRIN3, AIM2, EVL, ADAMDEC1, ADAM12, SLAMF8, KIF26B, SLAMF1, DRAM2, PI15, H2BC14,
CPZ, SPATC1, DGKA, TRBV20-1, H1-5, HTR7, DAPP1, IL10RA, AMPD3, AOC1, MAN2B1, TLR6, DOCK2, NCAPH, PAX5, RFX5, FNDC1, SYK, CXCR4, ZNF831, ANTXRLP1, TRPA1, SCML4, PCNX2, CXCL13

Down-regulated or lower (250):
AC016831.6, AC092066.6, AC138517.6, ACTN2, ADAMTS7P3, ADAMTS8, ADARB1, ADCY9, ADGRB3, ADIPOR2, ADRA1A, ADRB1, ADRB2, AFDN, AGER, AJUBA, AMOTL2, ANXA1, ANXA3, ANXA8L1, AQP1, ARC, ARHGAP29, ARHGAP6, ARHGEF10,
ARHGEF26, ARHGEF5, ASB9, ATF7IP2, B3GALNT1, B3GNT5, BDNF, BMP2, BMPER, BMPR2, BTBD16, BTNL8, C1orf115, C3orf36, C3orf52, CA13, CA4, CACNG4, CADM2, CAPN9, CASKIN2, CAV2, CCBE1, CCDC68, CCDC85A,
CDC42BPG, CEBPD, CHMP1B2P, CHRM1, CLCN4, CLIC3, CNTN6, CXCL2, CYSTM1, DEPP1, DGKH, DISP1, DLC1, DMTN, DNAJC6, DOCK4, DPP6, ECEL1P2, EDA, EFCC1, EFR3B, ELF3, EMP2, ENTREP1, EPB41L5,
EPS8L2, ERRFI1, F11R, FABP6, FCN3, FHIP1A, FRAS1, FUT1, GALNT13, GCOM1, GDF10, GHRHR, GPC3, GPM6A, GPRC5D, GPRIN2, GRIA1, GRM8, HBEGF, HEY1, HYAL1, ICAM4, IFI27, IGF2BP2, IGSF3,
IHH, ITGA3, ITLN2, JDP2, KAZN, KCNA4, KCNMB4, KDR, KHDRBS2, KIAA0040, KIAA1671, KL, KLK11, KLRG2, KRT87P, LDLR, LIN7A, LMTK1, LONRF3, LPAR3, LPL, LRP4, LRRN3, MAP2, MAPK4,
MASP1, MATCAP2, MATN3, MBOAT2, MEIS2, MMEL1, MMP28, MPIG6B, MPP3, MS4A15, MTURN, MUC15, MYO10, MYRF, MYZAP, NCKAP5, NDRG4, NFKBIZ, NKD1, NXF3, OCLN, OLFML2A, OR7E47P, OTUD7B, PAK4,
PAPSS2, PARD6B, PCDH1, PCDH15, PCDHA12, PCSK9, PDZD2, PGAP1, PHEX, PITPNM2, PLEKHA1, PPFIBP1, PPM1L, PRKCE, PRKCZ, PROSER2, PRX, PTGS2, PTPN21, PTPRQ, PVR, RAB11FIP1, RBMS2, RGCC, RIN2,
RND1, RNF182, RP11-1325J9.1, RP11-154D6.2, RP11-287F9.1, RP11-391J13.1, RP11-739N20.3, RP3-403A15.5, RP5-864K19.6, RPL7P19, RS1, RTKN2, SCEL, SCUBE1, SEMA3B, SEMA6D, SERPINB1, SERTAD4, SERTM1, SGCG, SH2D4A, SHH, SHROOM2, SLC10A1, SLC1A1,
SLC22A8, SLC25A25, SLC39A8, SLC5A9, SLC6A4, SLC9C1, SLCO2A1, SLITRK2, SMAD6, SOCS2, SOSTDC1, SPAAR, SPRING1, SPRY2, SSTR1, ST6GALNAC2, ST8SIA6, STARD13, STARD9, STXBP6, SULT1A4, SYDE2, SYT1, TACSTD2, TANC1,
TEK, TENT5B, TINCR, TLCD2, TMEM100, TMEM178A, TMEM204, TNNC1, TNS1, TRHDE, TSPAN12, TSPAN13, TTC21A, TTLL7, TUFT1, TULP2, VSIG2, WASF3, WIF1, WNT7A, WWC1, WWC2, YBX3, ZNF771, ZNRF3

Gene set: Enst00000429730 Mstrg 93125 Tuberculosis GSE158767 1
Study: GSE158767
